# RORC KO MOUSE GSE27241 CREEDSID GENE 1686

Organism: Mus musculus
Source: Enrichr library TF Perturbations Followed by Expression
Set type: genes differentially expressed after knockdown, knockout, mutation or overexpression of the named gene
Resource: http://www.ncbi.nlm.nih.gov/geo/

Up-regulated or higher (168):
Gbp2, Sesn3, F2rl1, Izumo1r, Serpine1, Slamf6, Tnfrsf8, Prss12, Emilin2, Cxcr3, Cass4, Tbxa2r, Cpne2, Casp4, Nkg7, Isg20, Csrp3, Ccng1, Gpr15, Insig1, Sell, Spp1, Rdh10, Prickle3, Eno1,
S100a6, Cd200r1, Pdcd1, Gzmb, Mgll, Drgx, Stom, Cnih2, Il7r, Epcam, Gimap7, Scml4, Penk, Vat1l, Max, Dcxr, Fbxo46, Samd9l, Ccr5, Tnfsf8, Ahnak2, Gpr174, Perp, Glipr1, Myo3b,
Rgs16, Fam20a, Pros1, Dgkk, Ephx1, Tnfsf11, Gm2a, Cd3g, B3gnt8, Mgmt, Gpr83, Il12rb2, Mgst2, Ccdc122, Klrc1, Serpine2, Vgll1, Nqo2, Il10, Camk2b, Pgf, H19, Ccr7, Fxyd7, Slamf7,
Itgax, Glrx, Il18, Tnfsf4, Plac8, Cd80, Gja1, S100a4, Ifitm1, Ngf, Pim1, Dusp2, Klrk1, Clic3, Asb2, Carmil3, Cap1, Dusp6, Cacnb2, Klrd1, Mir142, Fgl2, Pglyrp1, Nabp1, Chit1,
Tafa3, Pkp3, Cfap91, Cd96, Pcsk1, Cryba1, Slc66a3, Pde4a, Bcl2l11, Bmal2, Mir22hg, Zmat3, Bst1, Pim2, Ier5, Arhgef3, Psd, Nlrp5, Cited2, Tent5a, Neb, Gsn, Cxcr2, Gba1, Otop3,
Mir155, Ecm1, Gpr171, Xdh, Ifi209, CKMT1A, Tmem163, Kctd11, Adora2b, Moxd1, Cd86, Atp8b4, Csf1, Pak6, Zbp1, Cox6b2, Sdc1, Tpp1, Serpinb5, GVINP1, Hamp, Arrdc4, Ube2q2, Reep2, Serpinf1,
Enpp2, Pmaip1, Gpm6b, Klf10, Txnip, Phlda3, Mgat2, Btg2, Kcnj8, Ccn4, Slc38a6, Otub1, Lgals3, Nrn1, S100a11, Sema7a, Maf, Sdc4

Down-regulated or lower (330):
Ada, Adh4, Afg2b, Aldh1l2, Alg6, Alkbh2, Angptl6, Ankle1, Anln, Arhgap11a, Arhgap19, Arhgap33, Arhgef39, Armcx6, Asf1b, Asns, Aspm, Atf5, Atp10d, Aurka, Aurkb, Avpi1, Birc5, Bora, Brca2,
Brip1, Bub1, Bub1b, Cad, Ccdc63, Ccdc77, Ccna2, Ccnb1, Ccnb2, Ccne2, Ccnf, Ccnk, Ccr6, Ccsap, Cdc20, Cdc25b, Cdc25c, Cdc45, Cdc6, Cdca2, Cdca5, Cdca7, Cdca8, Cdk1, Cdkn3,
Cdr2, Cenpa, Cenpe, Cenpf, Cenph, Cenpi, Cenpk, Cenpl, Cenpn, Cenpp, Cenpq, Cep152, Cep192, Cep290, Cep43, Cep44, Cep55, Cep57, Cep70, Cep72, Cep89, Chac1, Ckap2, Ckap2l, Cks1b,
Cldn12, Clspn, Cntrob, Csf2, Cth, Ctps1, Cwf19l2, Cyb5r1, Dars2, Dbp, Dctd, Depdc1a, Depdc1b, Dgat1, Cit, Disp1, Dlgap5, Dock10, Dscc1, Dtl, Dynlt2b, E2f7, Ect2, Enpp1, Eprs1,
Ercc6l, Esco2, Espl1, Fam110a, Fam111a, Fam171b, Fbxo5, Fes, Foxm1, Furin, G2e3, Gap43, Gas2l3, Gcnt2, Gen1, Gga2, Gins2, Gmnn, Gpsm2, Gpt2, H2ax, H2bc21, H3c2, H4c3, Haspin,
Haus1, Haus4, Haus5, Haus6, Hdac7, Hells, Hirip3, Hivep1, Hjurp, Hmgb3, Hmgn5, Hmmr, Cpd, Hs6st1, Hspa1a, Hspa1b, Hspb6, Hypk, Iars1, Ifrd1, Ift172, Ift56, Il17a, Il22, Incenp,
Insl5, Iqgap3, Iyd, Kcnk6, Kdelr3, Kif11, Kif18a, Kif18b, Kif20a, Kif22, Kif23, Kif2c, KIF4A, Knl1, Knstrn, Kntc1, Kpna2, Krt18, Lad1, Lig1, Lipg, Lix1l, Lonrf3, Lpar6, Lratd2,
Lrr1, Lsm5, Ltb4r1, Lum, Lyar, Mad2l1, Mars1, Marveld1, Mcm5, Mcm8, Melk, Mex3b, Mki67, Atr, Mmp11, Mms22l, Mnd1, Mrps28, Mtbp, Mtfr2, Mthfd2, Myb, Mybl2, Nars1, Ncapd2,
Ncapg, Ncapg2, Ncaph, Ndc1, Ndc80, Ndufaf6, Nebl, Neil3, Nek2, Nemp1, Neurl1b, Nop58, Nt5dc2, Nuf2, Nup43, Nupr1, Nxt2, Oip5, Oxct1, Palb2, Paqr8, Parn, Parpbp, Pask, Pbk,
Pck2, Pde6d, Pdlim4, Per1, Pex26, Phgdh, Pif1, Pimreg, Pkib, Plk1, Plk4, Plxnd1, Poc1a, Pold1, Pole, Pole2, Ppp1r14c, Prc1, Prim1, Pkd1, Prr11, Psat1, Psmc3ip, Psph, Ptbp2,
Lars1, Pycr1, Qrsl1, Racgap1, Rad51ap1, Rasgef1b, Rasl11b, Rbp1, Reep4, Rexo4, Rfc4, RNU7-1, Rpp40, Rrm2, Rrp12, S1pr3, Sack1d, Sapcd2, Sec24d, Selenom, Serpinc1, Sgf29, Sgo1, SGO2, Shcbp1,
Shmt2, Ska2, Ska3, Slc15a3, Slc35d3, Slc3a2, Slc7a5, Slc9a5, Smc2, Smc4, Spag5, Spc24, Spdl1, Stard8, Stil, Stmn1, Stx11, Susd2, Suv39h1, Tacc3, Tars1, Tbc1d31, Tceal8, Tex30, Tfb1m,
Timeless, Tk1, Tmem14c, Tmem218, Tnfaip1, Tnfrsf25, Tnk2, Tnnt1, Tpx2, Trib3, Trip13, Ttk, Ttf2, Tubg1, Ube2c, Ube2t, Ufl1, Uhrf1, Vars1, Vax2, Vdr, Blm, Wdr90, Rad51, Xylt2,
Yars2, Zbtb41, Zgrf1, Zranb3, Zwilch

Study: GSE27241
